Gene set: CRCGN008_HEPG2_24H:L05
Species: Homo sapiens
Database: Harmonizome dataset Carcinogenome Chemical Perturbation Carcinogenicity Signatures
Description: methyl methacrylate 2.44 um perturbation at 24 h in HEPG2 (Carcinogenome)
Set type: small molecule perturbation
Association: gene-small molecule perturbation associations by differential expression of gene following small molecule perturbation
Measurement: gene expression by L1000 assay

Increased expression (37):
JADE2, CARMIL1, HERC6, CIAO3, CHMP6, INPP4B, NUDT9, SNAP25, EPHA3, GSTZ1, SSBP2, PRR15L, PEX11A, CNPY3, APBB2, LOC122526780, GPER1, CYCS, NOSIP, TIAM1, VGLL4, CHN1, MAP7, ADH5, IFIT1,
SLC35A5, TNIP1, FOS, LPAR2, MRPL58, ZBED8, BPHL, CERS6, DDX42, AHCY, CDCA4, LGI1

Decreased expression (24):
HERPUD1 CCNB2 LDHD DHRS7 SLC35F2 FGFR4 RGS2 CASP7 PSMD2 OXA1L FHL2 SPAG4 NKG7 CTSW ST6GALNAC2 HSPA8 MYH6 TNNT1 FGF21 FBXL12 MYH7 TNNT3 ATP2A1 P2RX7
